Organism: Homo sapiens
Source: Harmonizome dataset Carcinogenome Chemical Perturbation Carcinogenicity Signatures
Set type: small molecule perturbation
Association: gene-small molecule perturbation associations by differential expression of gene following small molecule perturbation
Measurement: gene expression by L1000 assay

Increased expression (44):
- UBQLN2 (ubiquilin 2)
- LCN2 (lipocalin 2)
- RPP38 (ribonuclease P/MRP subunit p38)
- CCDC92 (coiled-coil domain containing 92)
- P4HTM (prolyl 4-hydroxylase, transmembrane)
- CBR3 (carbonyl reductase 3)
- CHMP6 (charged multivesicular body protein 6)
- EPHA3 (EPH receptor A3)
- LOC122526780 (uncharacterized LOC122526780)
- LYN (LYN proto-oncogene, Src family tyrosine kinase)
- NR1H2 (nuclear receptor subfamily 1 group H member 2)
- GPER1 (G protein-coupled estrogen receptor 1)
- EPN2 (epsin 2)
- ZNF589 (zinc finger protein 589)
- KCNK1 (potassium two pore domain channel subfamily K member 1)
- EVL (Enah/Vasp-like)
- APBB2 (amyloid beta precursor protein binding family B member 2)
- TIAM1 (TIAM Rac1 associated GEF 1)
- FPGS (folylpolyglutamate synthase)
- NMU (neuromedin U)
- MAP7 (microtubule associated protein 7)
- CHEK2 (checkpoint kinase 2)
- CCNF (cyclin F)
- TRIM36 (tripartite motif containing 36)
- HOMER1 (homer scaffold protein 1)
- USP6NL (USP6 N-terminal like)
- LPAR2 (lysophosphatidic acid receptor 2)
- COMMD3 (COMM domain containing 3)
- BHLHE41 (basic helix-loop-helix family member e41)
- PRDX4 (peroxiredoxin 4)
- IKBKE (inhibitor of nuclear factor kappa B kinase subunit epsilon)
- RFK (riboflavin kinase)
- H2BC12 (H2B clustered histone 12)
- CYCS (cytochrome c, somatic)
- ANO1 (anoctamin 1)
- BSCL2 (BSCL2 lipid droplet biogenesis associated, seipin)
- SLC6A1 (solute carrier family 6 member 1)
- CNN1 (calponin 1)
- SPIN2B (spindlin family member 2B)
- RTN3 (reticulon 3)
- TBPL1 (TATA-box binding protein like 1)
- PCYOX1 (prenylcysteine oxidase 1)
- CTNND2 (catenin delta 2)
- ADAT1 (adenosine deaminase tRNA specific 1)

Decreased expression (40):
FIS1, DNAJA3, HERPUD1, NT5DC2, PCNA, CDC20, HLA-DMA, ALDH1A1, HEATR1, GDPD5, ST6GALNAC2, OXA1L, CASP7, SCAND1, CD79B, SNX11, CD19, E4F1, ROPN1B, CHIC2, POMT2, PDHX, PAM16, SLC6A15, LMO1,
CD72, FKBPL, PSG7, FARP2, ALX1, RAB13, FAM50B, TOPBP1, P3H1, PFKM, PLCG2, PAGR1, UQCC1, CYP11A1, KIRREL1

Set: CRCGN008_HEPG2_24H:D06
tetrakis(hydroxymethyl)phosphonium sulfate 1.26 um perturbation at 24 h in HEPG2 (Carcinogenome)
